Gene set: BRD-K73587666
Species: Homo sapiens
Database: Harmonizome dataset LINCS L1000 CMAP Chemical Perturbation Consensus Signatures
Set type: small molecule perturbation
Association: gene-small molecule associations by differential expression of gene following small molecule perturbation
Measurement: gene expression by L1000 assay

Increased expression (169):
NEIL1, FGFR1, SETBP1, TCF12, FHL2, RGL2, STRA6, GTF2IRD1, ELK3, TSKU, TRIOBP, NLRP1, ARHGEF2, SLC16A4, WIPF1, LINC00472, PDE4A, PDGFC, TCF7L1, MEAK7, CAPN2, COMT, GATAD1, CYREN, TTC31,
EFS, UPF3A, PLPP2, CD63, MAP3K6, SMAGP, GALE, KHNYN, ACVR1, FAT1, PTPN12, SDR39U1, TRIM44, DNPH1, THBS3, LRP4, CLMN, FAM114A1, PHLDA1, LAMA5, SLC24A1, STK32B, PARP3, SMARCC2, ZMYND8,
GSAP, PAXIP1, PSMB5, AKR1B1, RIPOR1, FBXW4, VPS50, RCC1L, TRPC1, FMOD, STAMBP, TMEM185B, BICC1, REV1, NCOR2, PAPPA2, SMO, TSC22D1, ZNF532, FHIP2B, DUSP4, COA3, BCAR3, MAGEA12, REV3L,
LRP5L, ORAI3, NEMF, IL27RA, RHBDF1, COQ9, DUSP5, STAT6, TMEM258, METTL25B, MET, ZNF282, RAI14, FXYD5, GPR171, IGF1R, VPS35L, LRP1, HAVCR1, METTL9, SSX1, PKD2, SETD4, DCTD, CSTPP1,
PMF1, MDK, ANXA1, ATRX, TMCO6, CYP2F1, MLST8, DRAP1, ALX1, ABCG1, GCFC2, DGUOK, NOP53, ALOX15, PDLIM4, SLC22A5, MLPH, SLC2A10, KANK2, EVA1B, PACSIN3, SGSM2, SRBD1, TRIO, CST1,
ITPR3, KRT18, CHST11, PDX1, PRAME, ROR2, SERPINB3, U2SURP, CUL7, EMP3, SALL1, CUL4A, TGFBRAP1, SFN, MZT2A, TPTE, TLCD3A, GALNT7, TP53I3, CHAD, PHC2, INTS14, ZNF236, HGSNAT, ZNF334,
ADAM8, SDC4, EML3, JADE2, FOSL1, CSNK1E, SORD, NOTCH2NLA, ZNF783, FLII, MAGEF1, LTBR, TM4SF1, SPG11, DYNC1I1, LDHB, RBM28, CUTC, BASP1

Decreased expression (128):
KPNA2, PRKACA, PRPH, TSLIG3A, SCAMP2, GRB2, RBBP5, LMTK2, NOCT, MOAP1, DNAJC3, AUNIP, SLC31A1, TMOD1, SLC28A3, PRRC1, SYP, CCNT1, KLHL1, APLP1, TNNT2, GNG3, TOR1B, STMN2, ASS1,
OLFM1, ASRGL1, ELAVL4, NDRG4, ZNF286A, ATP1A3, TUFT1, RIMS3, PREPL, SP4, IFI6, GLE1, CCNA1, PARM1, SYK, PPP6C, RAB3A, MAX, SLC7A2, WDR47, CSTF3, RTN3, TUBB4A, ONECUT1, RNF139,
CDK5R2, PCBP3, TTC1, CDKN2D, PPP2R5B, SSR1, PPFIA3, TNFRSF10D, AKIRIN1, EMC3, MACO1, CLPTM1, AGO3, BLCAP, HSDL2, SLC9A6, ACOX1, WDCP, PRAMEF10, RAB14, GLRX5, TNFSF18, GAP43, CEPT1, FAM53C,
MMP10, GTF2A1, ATP2B3, TOX4, EIF4A3, LILRA4, SSR3, CTSD, HACD2, LRRN3, CALY, PRIM2, ACOT7, ADCYAP1, SORT1, ENTPD5, L1CAM, TBCC, FAM163A, KCNJ14, DLST, LIN37, PLA2G2A, CHGA, CCDC47,
EAF2, EPHA4, ARK2N, PHOX2B, NOVA2, BAK1, GCH1, ISG15, SRY, VNN1, CSF3, CITED2, PEBP1, ATOH1, CALB2, ATAD2, CEBPA, TRIM37, TMCO1, SERPINA7, PIPOX, MPC1, FABP1, CHAT, RNASET2,
NDST3, ATP6V1A, KLHL29
